Organism: Homo sapiens
Source: Harmonizome dataset LINCS L1000 CMAP Signatures of Differentially Expressed Genes for Small Molecules
Set type: small molecule perturbation
Association: gene-small molecule associations by differential expression of gene following small molecule perturbation
Measurement: gene expression by L1000 assay

Increased expression (109):
- NAB2 (NGFI-A binding protein 2)
- IER5 (immediate early response 5)
- PTGS2 (prostaglandin-endoperoxide synthase 2)
- CCNL1 (cyclin L1)
- EGR2 (early growth response 2)
- ASNS (asparagine synthetase (glutamine-hydrolyzing))
- ATF3 (activating transcription factor 3)
- THBD (thrombomodulin)
- SIK1 (salt inducible kinase 1)
- ADM (adrenomedullin)
- NR4A1 (nuclear receptor subfamily 4 group A member 1)
- IER3 (immediate early response 3)
- IL6 (interleukin 6)
- JUNB (JunB proto-oncogene, AP-1 transcription factor subunit)
- PPP1R15A (protein phosphatase 1 regulatory subunit 15A)
- EGR1 (early growth response 1)
- CA2 (carbonic anhydrase 2)
- BTG1 (BTG anti-proliferation factor 1)
- PER2 (period circadian regulator 2)
- JUND (JunD proto-oncogene, AP-1 transcription factor subunit)
- ARHGEF2 (Rho/Rac guanine nucleotide exchange factor 2)
- TNFAIP3 (TNF alpha induced protein 3)
- BHLHE40 (basic helix-loop-helix family member e40)
- CAPG (capping actin protein, gelsolin like)
- CCL4 (C-C motif chemokine ligand 4)
- TGIF1 (TGFB induced factor homeobox 1)
- FGFR2 (fibroblast growth factor receptor 2)
- IL1R1 (interleukin 1 receptor type 1)
- ATF4 (activating transcription factor 4)
- SLC2A10 (solute carrier family 2 member 10)
- BIK (BCL2 interacting killer)
- GADD45B (growth arrest and DNA damage inducible beta)
- SCGB1D2 (secretoglobin family 1D member 2)
- IFRD1 (interferon related developmental regulator 1)
- HES1 (hes family bHLH transcription factor 1)
- XIST (X inactive specific transcript)
- BTG2 (BTG anti-proliferation factor 2)
- TRIB1 (tribbles pseudokinase 1)
- DDIT3 (DNA damage inducible transcript 3)
- KDM6A (lysine demethylase 6A)
- MAFF (MAF bZIP transcription factor F)
- EZR (ezrin)
- KLF6 (KLF transcription factor 6)
- TFAP2A (transcription factor AP-2 alpha)
- NR4A2 (nuclear receptor subfamily 4 group A member 2)
- CDKN1A (cyclin dependent kinase inhibitor 1A)
- MT1E (metallothionein 1E)
- CTH (cystathionine gamma-lyase)
- TIPARP (TCDD inducible poly(ADP-ribose) polymerase)
- 1060P11.3
- XBP1 (X-box binding protein 1)
- BEX4 (brain expressed X-linked 4)
- TBX3 (T-box transcription factor 3)
- ICAM1 (intercellular adhesion molecule 1)
- PTGER4 (prostaglandin E receptor 4)
- DUSP2 (dual specificity phosphatase 2)
- PMAIP1 (phorbol-12-myristate-13-acetate-induced protein 1)
- SRRM2 (serine/arginine repetitive matrix 2)
- EIF1 (eukaryotic translation initiation factor 1)
- ARMCX1 (armadillo repeat containing X-linked 1)
- CEMIP2 (cell migration inducing hyaluronidase 2)
- BMP2 (bone morphogenetic protein 2)
- KDM6B (lysine demethylase 6B)
- AREG (amphiregulin)
- IRF1 (interferon regulatory factor 1)
- DUSP1 (dual specificity phosphatase 1)
- SAT1 (spermidine/spermine N1-acetyltransferase 1)
- LIF (LIF interleukin 6 family cytokine)
- HERPUD1 (homocysteine inducible ER protein with ubiquitin like domain 1)
- NR4A3 (nuclear receptor subfamily 4 group A member 3)
- VEGFA (vascular endothelial growth factor A)
- TRIB3 (tribbles pseudokinase 3)
- FOSL2 (FOS like 2, AP-1 transcription factor subunit)
- SLC38A2 (solute carrier family 38 member 2)
- FAM107A (family with sequence similarity 107 member A)
- RPL10 (ribosomal protein L10)
- ZNF331 (zinc finger protein 331)
- CHIC2 (cysteine rich hydrophobic domain 2)
- TSC22D3 (TSC22 domain family member 3)
- EIF4A1 (eukaryotic translation initiation factor 4A1)
- KLF4 (KLF transcription factor 4)
- SLC19A2 (solute carrier family 19 member 2)
- ZFP36L1 (ZFP36 like 1 zinc finger CCCH-type)
- CCL20 (C-C motif chemokine ligand 20)
- ARMCX2 (armadillo repeat containing X-linked 2)
- ARG2 (arginase 2)
- ACKR3 (atypical chemokine receptor 3)
- ZC3H12A (zinc finger CCCH-type containing 12A)
- STX1A (syntaxin 1A)
- H2BC21 (H2B clustered histone 21)
- PTN (pleiotrophin)
- ZFP36 (ZFP36 zinc finger CCCH-type)
- H1-2 (H1.2 linker histone, cluster member)
- CITED2 (Cbp/p300 interacting transactivator with ED-rich tail 2)
- NFIL3 (nuclear factor, interleukin 3 regulated)
- LEFTY1 (left-right determination factor 1)
- INSIG1 (insulin induced gene 1)
- CD24 (CD24 molecule)
- DUSP5 (dual specificity phosphatase 5)
- SCGB2A2 (secretoglobin family 2A member 2)
- FOSB (FosB proto-oncogene, AP-1 transcription factor subunit)
- IGFBP5 (insulin like growth factor binding protein 5)
- GPNMB (glycoprotein nmb)
- TOB1 (transducer of ERBB2, 1)
- EGR3 (early growth response 3)
- STC2 (stanniocalcin 2)
- RGS16 (regulator of G protein signaling 16)
- HBEGF (heparin binding EGF like growth factor)
- SOD2 (superoxide dismutase 2)

Decreased expression (46):
ALOX5 EIF1AY CCNA2 PODXL CD99 CBX3 SUCLG2 GOLM1 TYMS TRIM14 LAPTM4B HOXC6 LPGAT1 ARL6IP5 SLC26A2 KDM5D PSPH CALM1 RTN1 CAPN2 GZMA TSPAN4 LYPLA1 RPS4Y1 CPVL
HOPX CD59 LMO2 BIN1 SPARC AKAP7 PRSS23 WWTR1 PLPP2 MXRA7 ELK3 STOM PON2 HSDL2 KIF20A AK1 DPYSL2 DDX3Y PSIP1 RPS11 HLA-DPB1

Set: BRD-K80786583_-666_A375_6.0_h_10.0_um
